Set: CPC008 HT29 6H-BRD-K14711204-10.0
Species: Homo sapiens
Database: Enrichr library LINCS L1000 Chem Pert
Set type: genes differentially expressed after treatment with a drug or compound
Resource: https://clue.io/

Up-regulated or higher (24):
- AMZ2 (archaelysin family metallopeptidase 2)
- AOX1 (aldehyde oxidase 1)
- ARHGAP28 (Rho GTPase activating protein 28)
- BATF (basic leucine zipper ATF-like transcription factor)
- CA12 (carbonic anhydrase 12)
- CACYBP (calcyclin binding protein)
- CBFA2T2 (CBFA2/RUNX1 partner transcriptional co-repressor 2)
- CDC40 (cell division cycle 40)
- CDK10 (cyclin dependent kinase 10)
- CLPX (caseinolytic mitochondrial matrix peptidase chaperone subunit X)
- DSG2 (desmoglein 2)
- ECEL1 (endothelin converting enzyme like 1)
- EP400 (E1A binding protein p400)
- FAM184A (family with sequence similarity 184 member A)
- HAGH (hydroxyacylglutathione hydrolase)
- IFNA2 (interferon alpha 2)
- IL6ST (interleukin 6 cytokine family signal transducer)
- INPP1 (inositol polyphosphate-1-phosphatase)
- MISP (mitotic spindle positioning)
- MNAT1 (MNAT1 component of CDK activating kinase)
- NAXD (NAD(P)HX dehydratase)
- NOTCH1 (notch receptor 1)
- PTK2B (protein tyrosine kinase 2 beta)
- SH3BP5 (SH3 domain binding protein 5)

Down-regulated or lower (8):
ATAD2, ATXN1, BCAR3, BRAP, DCAF11, EIF3M, IMPDH1, PPFIBP2
